Gene list: Receptors Coregulators Triple Negative GSE126276 1
Species: Homo sapiens
Database: Enrichr library RNAseq Automatic GEO Signatures Human
Study: GSE126276
Set type: genes differentially expressed between conditions of a GEO RNA-seq study

Up-regulated or higher (250):
ABCA11P, ABCF3, AC008522.1, AC009060.2, AC243687.1, AD000091.3, ADAMTS15, AHNAK2, AKT1S1, AMMECR1, ANK1, ANKRD18B, ANKRD33B, ANKRD52, AOC2, AP1S3, AQP3, ARHGAP42P5, ASB6, ATE1OSP, ATP8B1, AVPI1, BAIAP2, BAK1, BLCAP,
BORCS7-ASMT, BRWD3, BUD23, BZW1P2, C11orf98, C1orf198, C1QTNF9B, CCDC124, CCN2, CDC37, CELF2, CEP170B, CH507-42P11.8, CHKB-CPT1B, CHST3, CHURC1-FNTB, CIAPIN1, CITED2, COA4, COL1A1, COL4A1, COL4A2, COL9A1, CPA4, CPEB2,
CRIM1, CRIP2, CSRNP1, CTD-2021K4.1, CXADR, CYC1, DDX49, DHX37, DIRAS1, DPH2, DUSP1, E2F2, E2F4, E2F5, ECE2, EDN2, EEF1G, EEIG1, EIPR1, ENDOG, ENTPD7, EPB41L4B, F3, FAM174C, FAM222B,
FBXL18, FHIP2A, FLVCR2, FSCN1, FST, FSTL1, FTL, GALNT5, GJB3, GLB1L2, GLI2, GNB1L, GPHRB, GPRC5A, GREB1L, GS1-393G12.13, GUSBP3, HK2, HMOX1, HSD17B10, HSPA12B, HTR1D, ID1, ID3, IER5,
IFT20, IMP4, IMPA2, JARID2, JMJD6, JPT1, JTB, KIF17, KLF4, KLHL18, KLHL2P1, KRT18, KRT8, KRTAP2-3, LPAR1, LPAR3, LRRC24, LRRC59, MAP3K9, MARCHF4, MRPL38, MRPS7, MYBBP1A, MYBL2, MYC,
NACC2, NDUFS6, NEURL1B, NIPAL3, NME1, NOL6, NPY4R2, NRG1, NUAK2, OSR1, OXTR, P2RY11, PANX2, PDCD11, PEA15, PELI2, PES1, PGAM5, PINK1, PITHD1, PITPNM3, PKP2, PLK2, PLPP3, PODXL,
POLE3, POLR1B, POLR2F, POP7, PPM1H, PPP1R14BP3, PPRC1, PRR22, PSMB6, PSMC1P1, PSTPIP2, PTX3, RAMP1, RBM24, RHOB, RMND5A, RNF4, RP11-577H5.5, RP11-603J24.9, RP11-73M18.2, RP11-756P10.3, RP11-96O20.4, RP3-382I10.7, RP3-461F17.3, RPL10A,
RPL10AP2, RPL18, RPL18A, RPL27A, RPL28, RPL32, RPL35, RPL35A, RPL39P5, RPL3P4, RPL41P2, RPL8, RPL9, RPS10, RPS13, RPS14, RPS15, RPS19, RPS19BP1, RPS25, RPS26, RPS29, RPS9, RPSA, RPTOR,
RUMY3, SCARB1, SEC24A, SH3BP4, SHC3, SLC17A5, SLC3A2, SLC44A5, SLC7A5, SMG1P6, SMIM11, SMS, SNX12, SUPT5H, SYNE1, SYS1-DBNDD2, TBC1D16, TCAP, TCF7L2, TEX56P, TIPARP, TKT, TMEM115, TMEM184A, TOMM22,
TRAPPC14, TRIB1, TSSK5P, TTC27, TUBAP2, TUFT1, TUSC2, TWNK, TXN, TXNDC17, UBA52, UGCG, UQCRH, URGCP-MRPS24, VAC14, WDR37, WSB2, YKT6, ZBED4, ZBTB17, ZBTB7C, ZCCHC2, ZNF480, ZNF488, ZSWIM6

Down-regulated or lower (250):
ABCG1, AC012314.1, AC012314.2, AC012314.3, AC012314.4, AC012314.5, AC012314.6, AC026348.1, ADGRG1, ADPRH, AGA, AHSA2P, AL513122.2, AMIGO3, ANKHD1-EIF4EBP3, AP2B1, AP3D1, APCDD1L, APIP, ARAP3, ARFRP1, ARHGEF2, ARID4B, ARNT2, AS3MT,
ASAP1, ASB2, ASNSD1, ATG16L2, B4GALT6, BCL2L1, BCL7B, BIRC3, BMERB1, BPNT2, C17orf107, C4B, CA13, CAV1, CBFB, CD274, CD82, CD99L2, CDC42EP3, CDC42SE1, CERK, CH17-472G23.4, CH17-5A7.1, CIRBP, CMTM4,
COL6A3, CRELD1, CSF1, CSF2, CTC-539A10.7, CTSW, DCAF5, DCAKD, DDX17, DENND10, DENND10P1, DHTKD1, DIP2A, DOCK9, DOP1B, DSE, DUXAP9, DYNC2H1, E2F7, EDIL3, EMBP1, ENO1P4, ENPP1, EPDR1, EPM2A,
ERBIN, ERG28, ERLIN2, ESF1, ETNK1, ETV1, F2RL1, F2RL3, FAM120B, FAM241A, FAM91A1, FANCC, FBXO21, FBXO32, FBXO43, FERMT2, FKBP5, FMNL1, GALNT4, GALNT6, GFPT2, GGT7, GID4, GINM1, GJB2,
GOLM1, GPC6, GPR68, GRPEL1, GTF3C6, H2AZ2, HAUS4, HBEGF, HBP1, HECA, HMGN3, IFNGR2, IGIP, IL17RD, IL1R1, IQGAP3, IRF2BPL, ISM1, JADE2, JCAD, KCTD20, KLHL7, KRT8P11, LAPTM5, LFNG,
LIMCH1, LYRM1, MACF1, MADD, MAN1A2, MANF, MAP1LC3B, MARCHF9, MCM3, MDC1, MFAP1, MICAL2, MLEC, MPDZ, MUC4, MYLK, NBPF11, NCAPD3, NCOA3, NEU1, NGFR, NIPSNAP2, NTAQ1, NUP58, NXPE3,
OGFRL1, OSTM1, PABPC1L, PAK6, PALM2AKAP2, PCBP1, PCK2, PCYT1B, PDE4DIP, PDIA6, PDZD8, PEDS1-UBE2V1, PEX2, PHF19, PHLDA1, PKD1P1, PLCG1, PLGLB2, PLOD2, PNPLA3, PPM1F, PPP1R3B, PPP4R3A, PRNP, PRRC2B,
PSEN1, PSME3, PTPRE, PTPRF, PTPRJ, PTPRU, PXK, QKI, RAB42, REEP3, RELB, RHBDD1, RNF11, ROBO4, RP1-4G17.5, RP11-134F2.8, RP11-15K19.2, RP11-22B23.1, RP11-47I22.4, RP11-529K1.3, RP11-949J7.8, RP11-98J23.2, RP5-1099D15.1, RPN2, RPS11P5,
RPSAP52, RRBP1, RRM2B, RTEL1-TNFRSF6B, S100A2, SAMD8, SATB2, SCML1, SH2B3, SIRT1, SLC25A37, SLC37A2, SLC37A4, SMARCA1, SMIM29, SOST, SPDYE11, SPDYE9, SSH1, STAMBPL1, STMN3, STS, SUMO2, TAPT1, TAX1BP3,
TBCEL, TCAF1, TCAF1P1, TGFBI, THBS1, THUMPD1, TMED10, TMEM205, TMEM263, TMTC4, TNFSF10, TNRC6C, TOR1A, TOR1AIP1, TRAF1, TRIOBP, TXNDC5, UEVLD, VEGFA, WDFY2, WIPF1, WNT10A, ZBTB20, ZNF609, ZSWIM4
